Organism: Homo sapiens
Source: Enrichr library HDSigDB Human 2021
Set type: gene signatures collected for Huntington's disease research
Resource: https://www.hdinhd.org/

Genes (100):
ACOD1, ARHGAP44, ARRDC4, BATF2, BTG1, C1QB, C3, CASP4, CASP5, CCL18, CCL2, CCL3, CCL3L1, CCL3L3, CCL4, CCL4L1, CCL4L2, CCL5, CCND1, CD274, CD40, CD52, CD74, CISH, CSF1,
CXCL10, CXCL9, EPS8, FCGR3A, FCGR3B, FURIN, GAS7, GBP1, GBP2, GBP3, GBP4, GBP5, GBP7, GLIPR2, GLRX, HCAR2, HCAR3, HK3, ICAM1, ID1, IER3, IFIT2, IFIT3, IFITM1, IFITM2,
IFITM3, IRF1, IRF8, IRGM, ISG15, LAT2, LGALS3BP, LMNA, MLKL, MPEG1, NABP1, NUPR1, OAS1, OASL, OASL2P, PARP14, PHF11, PHYKPL, PML, PRKAR2B, PSMB10, PSMB9, PSME1, RNF19B, RNF213,
S100A11, SAA1, SAA2, SAA3P, SAMD9L, SAMHD1, SERPINA3, SLAMF8, SOCS2, SOCS3, SPATA13, STX11, TAP1, TMEM53, TNFSF13B, TRAFD1, TREX1, TRIOBP, TSPO, UPP1, USP18, USP41P, VIM, XPR1, ZYX

Gene list: Genes Down-Regulated In ESdM Microglia Vs Primary Microglia PMID23832717
Study: PMID:23832717
